# Testis porcine filtered cis acting, PMC5811030 (Table2)

Organism: Homo sapiens
Source: Enrichr library Table Mining of CRISPR Studies
Set type: hits from tables of published CRISPR screens

Genes (11):
- SNX30 (sorting nexin family member 30)
- ARMC7 (armadillo repeat containing 7)
- NPTX1 (neuronal pentraxin 1)
- CCDC170 (coiled-coil domain containing 170)
- GTF2I (general transcription factor IIi)
- FBP2 (fructose-bisphosphatase 2)
- UROS (uroporphyrinogen III synthase)
- ESR1 (estrogen receptor 1)
- SERPINA3 (serpin family A member 3)
- TEPSIN (TEPSIN adaptor related protein complex 4 accessory protein)
- NWD2 (NACHT and WD repeat domain containing 2)

Study: PMC5811030
